# BA-73-MC77_0.01uM

Organism: Homo sapiens
Source: Harmonizome dataset NIBR DRUG-seq U2OS MoA Box Gene Expression Profiles
Set type: drug perturbation
Association: gene-drug perturbation associations by differential expression of gene following drug perturbation
Measurement: gene expression by RNA-seq

Dose=0.01uM, Nolpitantium, Tachykinin NK1 Antagonists targeting TACR1 (Novartis, 108167)

Increased expression (1):
RPLP2

Link: https://pubchem.ncbi.nlm.nih.gov/compound/108167
